MST1R knockdown 96h A549
Homo sapiens, Enrichr library L1000 Kinase and GPCR Perturbations

Set type: genes differentially expressed after knockdown, knockout, mutation or overexpression of the named gene
Resource: https://clue.io/

Up-regulated or higher (300):
SCAPER, TAS2R9, PRDM9, BTG4, OBSL1, EFCAB6, PKDREJ, SLC6A2, UROD, SPAG11A, GRK4, SAMD14, ADCY9, ADAM3A, KEAP1, CNOT4, LIG4, GRM6, ASIC1, ZNF225, ZNF112, DCLK2, DDR1-DT, PLAAT2, ESRRA,
FAABTP, RFX3, ERCC1, EXOC7, ENOX2, ACTL7B, TMEM144, SHCBP1L, ZNF471, BSDC1, FAM131B, LINC00474, CFAP70, NECTIN2, NTN3, FABP2, KCNJ5, SLC34A1, ZNF460, CMKLR1, ADARB2, SUGP1, CHMP1B, INO80B, BRSK2,
SYT12, NEK1, GNL3LP1, PARD6A, TMEM212, ZNF446, HPS1, RAB3GAP2, BRAP, NTRK1, THAP3, URB1, ARL4D, GRIN2B, MAPK8IP2, MAU2, OTOF, FBXO22, SUPT7L, RGSL1, CCNT1, KCTD17, ADAM22, B4GALNT1, CACFD1,
GP6, ZCCHC14, ASMT, KRT37, GPR45, TMEM143, SEC14L5, RAP2B, CDHR2, RASAL2, KRT8, CST5, CSPP1, ALOX15, ABCD4, IL3, CARD10, PLA2R1, PVT1, SLC24A1, RPS4X, MKS1, PLOD3, IZUMO4, ZFR2,
PRPS1L1, N4BP3, RNF220, PCYT1B, NPY6RP, ZNF33B, ZHX3, GBX1, TPT1P8, KIF17, C3orf36, MAG, ZIC4, LINC00588, CLCN7, OR2B2, ZPBP, RPS18, NR2C2, CDH8, CUL7, KCNA10, TSHZ2, RPS23, TRAK1,
WRNIP1, RPL23A, SETX, EMX1, SPOCK3, GDNF, ZNF224, ALX3, RAB6B, TRPV5, SOCS7, NR5A1, ATP2B3, ANKS1B, FN3K, DNAJC6, ZNF277, OSBPL7, PGPEP1, LOC646934, GOLGB1, LOC441601, SLC4A5, ACVR1B, ACAD10,
PRDM12, KSR1, SPATA31C2, MON2, KDM4A, YEATS2, RPS10, GON4L, XRCC1, SMIM2, TBX6, TBC1D22A, AP4M1, PRKACG, SLC25A30, ARSD, PRX, LOC100130741, FLJ11292, GPER1, CCT8L2, IDUA, MAX, PRKAA2, MGAT3,
GRIA4, ABCC9, SLC18A3, CHRNB3, NR6A1, ZXDB, TP53TG5, CNGB1, BOK, GOLGA1, ACSBG2, KLHL35, MOG, GRIK1, ARVCF, ORAI3, C5AR2, SLC49A3, PGK2, VPS53, PCYT2, DOCK9, BRAF, MAPK11, OR7E19P,
TRAFD1, SLC38A10, PACC1, KIF26B, P2RX3, MGAT5, AKAP4, LINC00837, NBR1, GALT, ZBTB22, OR1F2P, TRAPPC6A, OR2F1, PRO2012, SCRN3, CACNG3, AAK1, KDM4C, B4GALT7, RAD52, GLP1R, MTARC2, IFT38, SYF2,
RAB40A, KDM8, G6PC2, SLC12A4, VPS33A, ERBIN, MOSPD3, EEA1, GDAP1L1, PCDH11X, DNAJC28, OR2H1, TLX2, MSH3, ZNF696, SLC6A5, ZNF79, SCN2B, ZNF175, IL17A, SNX13, DTX2P1-UPK3BP1-PMS2P11, TEC, UNC13A, F2RL3,
WBP4, SEPTIN4, LINC00328, FLJ13224, HNF4A, ADCY10, CAPN11, MCF2, HTR7, MSI1, STX8, OR7C1, VPS11, TNFRSF4, PIWIL1, CYLC2, MARK4, SNRNP35, ITGA2, RGS6, DKFZP434C153, GYPE, DKFZP434A062, ECSIT, RPL41,
RAD50, EPO, CLEC16A, KIAA1654, HNF4G, LOC647070, LOC441204, DNAH3, PSORS1C1, ASMTL-AS1, BTRC, MAGEB4, FKBP6, WNT8B, SEMA3D, GAB1, TPT1, KLF17P1, DOP1A, ANKRD55, DNAJC4, CFAP410, ATPAF2, ATP10A, IFNA6

Down-regulated or lower (300):
ABCB8, ADAM19, ADGRE3, ADRA1D, ADRB1, ADRB3, AMELY, ANAPC1, ANAPC15, ANKRD2, ARF6, ARMC8, ASCL2, ASF1B, ATAD5, ATP6V0A2, AUNIP, AURKA, AVPR2, BARX2, BEAN1, BIRC5, BLK, BMP8B, BRCA1,
BUB1, C1orf159, C1QBP, CALM1, CCDC85B, CCNA2, CCNF, CD8B, CDC25A, CDC25C, CDC6, CDCA3, CDCA8, CDK1, CEACAM3, CENPA, CENPO, CEP97, CFL1, CHAF1A, CHAF1B, CHRD, CHRNA5, CHTOP, CLN6,
CNOT9, COA1, COL19A1, COPS7B, COX6A2, CREBZF, CRHR2, CRYBA1, CSTF1, CSTF2, CXCR3, CYP24A1, DCAF15, DDX28, DDX51, DEPDC1, DIO3, DLGAP5, DMC1, DSCC1, DUS2, E2F1, EEF1AKMT2, EIF4G2, EMC9,
ENDOU, ERCC6L, EWSR1, EZH2, FAM234B, FANCA, FANCC, FCN2, FEN1, FGD1, FGF16, FGF18, FGF23, FGF8, FOXA2, FOXM1, FTSJ1, FUT3, GABRR2, GEMIN2, GJA9, GLRA1, GMEB1, GOSR1, GPR39,
GRIP1, GTF2A2, GTSE1, GUCY2D, GUCY2F, GVINP1, H2AC17, H2AX, H4C4, H4C6, HJURP, HLA-DRB6, HMGB1, HMGB3P1, HNRNPH3, HNRNPM, HOXB8, HOXD12, HROB, HSPA14, ICMT, IDI2-AS1, INCENP, IPO4, KCNK7,
KIAA1661, KIF15, KIF18A, KIF18B, KIF20B, KIF22, KIF24, KIF4A, KIR2DL1, KIR2DS2, KLK15, KLRA1P, KMT2D, KRT35, KRT36, KRT81, KRT84, KRT8P12, KRTAP5-9, LAG3, LBR, LHX5, LMO1, LSM2, LZTS1,
MAGEC3, MAP3K9, MAP7D3, MATR3, MBD3, MBTPS2, MCM10, MCTS1, METTL1, MFAP3, MIA2, MIS18A, MKI67, MKRN7P, MLL4, MPIG6B, MRPL20, MRPS7, MTHFR, MYL3, NABP1, NCAPG, NCAPH, NCAPH2, NCBP1,
NCLN, NCR1, NDC1, NECTIN1, NEIL3, NEK2, NF2, NIF3L1, NKX2-5, NMRK2, NOL10, NOL9, NR2F6, NRF1, NUP188, NUP88, OR10C1, OR10H2, OR11A1, OR2B6, OSGIN2, P2RY10, PARPBP, PAX9, PCDHGA3,
PFN1, PGAM1, PHF2, PHLDB1, PIGO, PKMYT1, PLEKHH3, PLK4, PMM2, POLE, POLQ, POLR2I, PPP1R37, PPP1R3A, PPP2R5A, PRDM5, PREX2, PRRG2, PSMB6, PSMD11, PTPRJ, PTTG3P, PUF60, PYCR3, PYY,
QPCTL, RAD51, RAF1, RANBP1, RFC4, RGS11, RHBDD3, RMI1, RMND5A, RNASEH1, RNASEH2A, RNF8, RPL22, RPS15A, RRM1, RRM2, RRP7A, SEMA4F, SEPTIN7, SKA1, SKP2, SMCHD1, SMG6, SNRNP40, SNTB2,
SOX14, SPAG5, SPDL1, SPP2, SRF, SRSF1, SRSF7, SSTR1, ST8SIA2, STAB2, SUMO2, SUV39H1, SUV39H2, SYNCRIP, SYNPO2L, TAAR3P, TAF5, TAF9B, TARDBP, TFDP3, THOC5, TIMELESS, TKT, TLR6, TMEM109,
TMF1, TMPO, TOP3A, TPX2, TRA2B, TRAF2, TRAIP, TROAP, TSR2, TTK, UBE2C, UBIAD1, UCHL5, VCPKMT, VIPR2, WDHD1, XPO4, XRCC6, YKT6, YWHAQ, YY2, ZBTB48, ZNF24, ZNF639, ZP2
